Organism: Homo sapiens
Source: Enrichr library LINCS L1000 Chem Pert
Set type: genes differentially expressed after treatment with a drug or compound
Resource: https://clue.io/

Up-regulated or higher (22):
- ATG3 (autophagy related 3)
- BMP10 (bone morphogenetic protein 10)
- C1orf35 (chromosome 1 open reading frame 35)
- CACNB1 (calcium voltage-gated channel auxiliary subunit beta 1)
- CENPM (centromere protein M)
- CIB2 (calcium and integrin binding family member 2)
- CLDN15 (claudin 15)
- CNNM3 (cyclin and CBS domain divalent metal cation transport mediator 3)
- COMT (catechol-O-methyltransferase)
- CPN2 (carboxypeptidase N subunit 2)
- CYP51A1 (cytochrome P450 family 51 subfamily A member 1)
- DKK3 (dickkopf Wnt signaling pathway inhibitor 3)
- FPGS (folylpolyglutamate synthase)
- GABRR2 (gamma-aminobutyric acid type A receptor subunit rho2)
- GYPA (glycophorin A (MNS blood group))
- IDH1 (isocitrate dehydrogenase (NADP(+)) 1)
- IFNA2 (interferon alpha 2)
- NXT1 (nuclear transport factor 2 like export factor 1)
- POLR3F (RNA polymerase III subunit F)
- SRGN (serglycin)
- TNFRSF4 (TNF receptor superfamily member 4)
- ZNF287 (zinc finger protein 287)

Down-regulated or lower (59):
ADARB1 ADD3 AKR1C3 ALOX5AP ARFGAP1 CDH6 CTSS CTSZ CYBB CYCS DCAF11 DECR2 DPT DTNB EBF2 ETS1 FGA FUT1 FZD9 GABPB1 GAPDH HMOX1 HNRNPR HUNK HUS1
ID4 IL22RA1 IRS1 ITIH4 ITSN1 ITSN2 JAG2 KCND3 KLHL26 KLK10 MARS1 MEAK7 MYCBP2 NCAPD2 NCKAP1 NEU2 NFKBIE NOS2 NPBWR2 PGAM1 PGRMC1 PHC1 PIGF PPFIBP2 PPIA
PRDM16 PTPRC RARB RELB TCF12 TCF3 TJAP1 WASHC3 YME1L1

Gene list: CPC002 HCC515 24H-alfadolone acetate-10.0
